GSE110178 1 V 0 TRANYLCYPROMINE MOUSE
Mus musculus, Enrichr library RummaGEO DrugPerturbations 2025

Study: GSE110178
Set type: genes differentially expressed after treatment with a drug or compound
Resource: https://rummageo.com/

Up-regulated or higher (1735):
Ccpg1, Adipor2, Mapkapk3, Stambpl1, Myl10, Abhd12, Cd38, Cdc42se2, Cul9, Crot, Plxnd1, Ncf1, Plin3, Dnmt3l, Arpin, ZNF221, Arsb, Gpsm3, Fam78a, Rab27a, C1galt1c1, Creb3l2, Hsd17b14, Cd28, Hp,
Smarca2, Rap2a, Espnl, Tnfsf14, Nacc2, Pkib, Mvb12a, Depdc7, Haao, Cldn15, Sh3bp1, Asf1b, Map4, Frmd4a, Selenom, Calr, Sem1, Spop, Cracr2a, Ctsb, Dennd3, Pla2g15, Mtf1, Usb1, Gpcpd1,
Klf13, Diaph1, Tor1b, Scamp1, Mr1, Ifnar2, Cntnap1, Slc8a1, Slc35c1, Sgk3, Tax1bp1, Adam10, Nlrc5, Srxn1, WASHC2C, Trim6, Etv6, Tmem63a, Plekha6, Dock8, Tpp1, Osbpl2, Snx2, Twf2, Dazap2,
Hmox2, Tgif1, Ctbs, Gpx1, Gmppb, Nrg1, Tollip, Fndc3b, Acer3, Pip4p1, Pclaf, Pycr2, Ctss, Igsf8, Lpcat1, Ube2j1, Trem2, Snap47, Esyt1, Apaf1, Sdf2l1, Tmem108, Dpp3, Ptgr1, Gda,
Cimip5, Rdh12, Wdfy2, Vav1, Runx1, Por, Cdr2, Endou, Rab6a, Ggta1, Sys1, Itm2b, Lsp1, Hip1r, Reep3, N4bp2l1, Nod1, Sipa1l2, St7, Rab32, Mxi1, Slc16a3, Abcc3, Rbpj, Pcyox1l,
Tmbim6, Nfe2l2, Vmac, Ttc21b, Ppt1, Scarf1, B4galt1, Slc35d2, Mfsd6, Prdm2, Pip5k1c, Cyrib, Tmed3, Gdf11, Fam241a, Rnf149, Sipa1, Rassf2, Tmem98, Rhbdf2, Fnip1, Zc3h12d, Shoc2, Tmem154, Plekha8,
Six1, Ppm1h, Acbd5, Pparg, Lbh, Casz1, Ago4, Nemp1, Il18, Casp9, Aplp2, Ptk2b, Copb2, Atp1a1, Lipa, Slc39a4, Gpr150, Pla2g3, Ptgir, Acot9, Ttc21a, Gpx3, Ywhah, Susd3, Psmb10,
Ptpn21, P4hb, Acta2, Oxr1, Arl6ip1, Vezt, Trpv2, Htatip2, Mgst2, Hs1bp3, Batf2, Gabarap, Slc2a13, Il33, Insl6, Pstpip2, Ehbp1, Cd74, Zfp637, Pdia3, Plec, Ostm1, Top3b, Fkbp14, Dock5,
Tlr1, Lpgat1, Fuca2, Lnx2, Ppp2cb, Rab11fip4, Cish, Card6, Tyk2, Evi2b, Derl1, Mocos, Kcnj2, Capn2, Hpgds, Deptor, Bbs9, Miga1, Sel1l, Nt5e, Tspan5, Tnfaip2, Paox, Il17ra, Akr1a1,
Arf1, Alg6, Spp1, Sgpp1, Pik3ap1, Chst12, Hspbp1, Uba7, Osbpl9, Slc2a6, Shc1, Tmcc1, Tbc1d8, Recql5, Rell1, S100a6, Alas1, Nqo2, Ykt6, Sfxn3, Pxn, Mboat1, Tmem79, Nostrin, Slc25a12, Calm1,
Ccz1, Nbeal2, Cyp27a1, Mrpl4, Cdc50a, Ccng2, Fbxl8, Rft1, Bin1, Sash3, Scpep1, Megf9, Gpr132, Kif1b, Ccdc85a, Mmp2, Lman2, Tbcb, Vdr, Fbxl2, Slc7a5, Cert1, Lmbr1l, Btla, Pxk,
Tmsb4x, Ambp, Rin3, Fgl2, Irak3, Pdk1, Slc48a1, Jup, Gtsf1l, Abraxas2, Pik3ip1, Bin3, Slco4a1, Mapk13, Zbtb7b, Susd5, Rasa2, Pomk, Ctsd, Plp2, Ptpn6, Kdelr3, Gca, Septin10, Prune2,
Il1rl2, Cd2ap, Ptpn22, Tm9sf4, Atrn, Hcst, Nrros, Tmem109, Anxa3, Capns1, Acsl1, Zdhhc6, Leprotl1, Dusp19, Bace1, Vps26b, Sytl1, Adissp, Trem1, Nat8l, Socs3, Gclm, Ube2d1, Arhgap27, Neurl1a,
Bcl2l11, Vipas39, Tnfrsf1a, Gdi2, Itgb5, Erg, Sell, Acsf2, Stom, Snx4, Fkbp6, Lta4h, Gpr65, Map4k2, Gck, Depdc1b, St3gal2, Acad10, Prdx5, Fam234a, Gorasp2, Bckdha, Slc66a2, Dhdds, Tmc4, B3gnt3,
Slc39a6, Chpt1, Fcer1g, Dennd1c, Tmem150b, Psmb9, Aldh1l1, Ripk2, Lpl, Zfp57, Man2b1, Ankrd55, Asdurf, 2510039O18Rik, Nptn, Blvra, Tesk2, Rph3a, Fut7, Aldh1b1, Smpdl3b, Fam167b, Golga7, Snrk, Ogfod2,
Pnp, Nceh1, Lat2, Abcd2, Gpr35, Fhip1a, Uaca, Brms1, Galc, Arhgap15, Actr3, Sting1, Slc35a5, Slc17a9, Hibch, Cdkn2d, Itga6, Glb1, Asah2, Vamp4, Sipa1l3, Ehd4, Jak3, Fam114a1, Mtmr4,
Prrc1, Dse, Dock9, Cnpy4, Idua, Gmip, Mcfd2, Cep164, Mkrn1, Ccn3, Foxred2, Gng2, Cradd, Retreg1, Pnkp, Cd68, Tmem165, Cant1, Frrs1, Olfml2b, Ntng2, Add1, Tecpr1, Zcchc3, Ap2s1,
Slc26a1, Lgalsl, Tmem40, Msn, Rps6ka1, Ccr10, Bst2, Tmem106c, Scamp2, Nucb1, Elmod3, Sh3bp5, Hvcn1, Prkacb, Rab31, Usp44, Ece1, Gosr1, Sidt2, Msr1, Yipf5, Pglyrp1, Irag2, Rab19, Ldlrad3,
Grb14, Cdipt, Tnfaip8l2, Rab11fip3, Abhd6, Kdelr2, Matn3, Sdcbp, Cebpb, Mfsd1, Card19, Pcdhgc3, Lpcat2, Khk, Zfp287, Ano10, Slc25a29, Stk10, Pou2f2, Dixdc1, Camsap2, Pde4a, Cd276, Slc44a2, Cd300lf,
Ezh1, Sort1, Rnf125, Txndc16, Serinc3, Swap70, Maml1, Ntpcr, Nucb2, Tiam1, Pbxip1, Phaf1, Ermp1, Trim26, Ly9, Samd9l, Lgals1, Fam89b, C5ar1, Eeig1, Ush1g, Macir, Ctps2, Dgkd, Lrch1,
Smim24, Abhd2, E2f2, Gatm, Bri3bp, Rnh1, Dusp7, Peli2, Tmem192, Atp6ap1, Plekhb2, Elf1, S100a11, Vcam1, Grk5, Phyh, Lfng, Cnn2, G6pdx, Zbed3, Mgll, Esd, AU040320, Ly6e, Camk1d,
Il1rn, Slc68a1, Mpp7, Mapkapk2, Cyld, Hlcs, Aldoc, Dipk1a, Commd8, F9, Ppp1r9b, Asb13, E2f1, Hsd17b7, Galnt3, Rab24, Ptprc, Ccdc180, Srr, Abhd5, Tapt1, Stat1, Clock, Add3, Arhgap4,
Selenop, Lamp1, Abhd4, Slc8b1, Acox2, Gsr, Nadk, Hk3, Retreg3, Sgsh, Xrcc5, Olr1, Smim14, Apobr, Itpripl2, Afap1, Lamp2, Ang, Spring1, Cask, Pik3cg, Hfe, Rfxank, Degs1, Tbc1d20,
Pctp, Vps18, Anxa6, Ythdf2, Tmem205, Cd82, Atg7, Uap1l1, Gla, Lgals3, Trim32, Mief2, Txnip, Rspo1, Man2b2, Cyfip1, Cxcr2, Slc11a1, Ptprj, Fbxl5, Arrdc4, Zswim4, Pde8a, Slc39a11, Gfi1,
Gng10, Clec4d, Smap2, Ripor2, Sh3tc1, Lamtor2, Nckipsd, Camta1, S100a1, Usp25, Mitf, Rab8b, Snapin, Tor4a, Cstf2t, Bpnt1, Mms19, Ap3m1, Foxj2, Uqcrb, Rnase10, Gadd45a, Rcsd1, S100a8, Tbc1d4,
Rab5c, Lpar6, Decr2, Lgals3bp, Ifngr2, Itgal, Sptssb, Irf2bp2, Trpc4ap, Milr1, Sh3pxd2b, Cdh18, Bdh1, Parp8, Smim33, Pigs, Glipr1, Upp1, Hsdl2, Myadm, Ugdh, Clec4e, Lcn2, Josd2, Epn1,
Cdk18, Capn1, Iffo2, Arl6ip5, Fbxo22, Sash1, Gm2a, Rnase4, Lamtor5, Was, Ap3d1, Pcdh17, Ifih1, Ncoa4, Scp2, Ap5z1, Asap1, Hsd11b1, Cmtm3, Pou6f1, Nfam1, Hal, Lrpap1, Tnfrsf21, Cd52,
Adss1, Lasp1, Rgl1, Sowahc, Surf1, Retreg2, Sbno2, ZNF782, Wfs1, Selenon, Rbms1, Enpp4, Emilin2, Sqor, Mid1ip1, Icosl, Tmem50b, Wdr41, Pygb, Plekho2, Hemk1, Tec, Hsd17b11, Glt1d1, Zdhhc7,
Icam1, Cebpa, Pcolce2, Cacfd1, Znfx1, Agtrap, Mpnd, Trafd1, Atxn7l1, Kcnh7, Ctsg, Ugp2, Nxpe4, Nkiras2, Riok3, Casp3, Srf, Cnppd1, Plekhf2, Polr3c, Parvg, Plau, Dbi, Zfp217, Mier2,
Atp6v1g1, Spata13, Rnf13, Clec7a, Slc37a3, Lrrk2, Tspan32, Kcng2, Rogdi, Tgfbr2, Gak, Fam53b, Litaf, Bak1, Dtx3l, Spryd3, Ibtk, Aebp1, Clec5a, Cd200r1, Dennd11, Qsox1, Daglb, Itga1, Gngt2,
Sla, Nrg4, Polg, Me2, Fuca1, Siae, Fam117b, Kremen1, Il13ra1, St8sia4, Clptm1l, Mcmbp, Ccdc22, Arhgdib, Cpd, Irgc, Itpr3, Man1a, Asah1, Rsu1, Ppfibp1, Bmp2k, Zfp710, Llgl2, Adck2,
Rgs3, Galnt9, Glmp, Slc9a1, Tmsb10, Elovl7, Napsa, Slc27a1, Edem2, Rhobtb2, Zscan29, HLA-DOA, Lrrc20, Lin28a, Atp1b1, Btd, Psap, Colgalt1, Kalrn, Vcan, Ralb, Rasd1, Leprot, Fes, Mrpl19,
Myd88, Mob3b, Chp1, Fhod1, Plin2, Lima1, Abcd1, Uggt1, Tdrd7, Cracr2b, Irf9, Trim45, Evi2a, Prss16, Ggh, Pgcka1, Pygl, Pram1, Coro7, Hspa5, Atp8b4, Zeb2, KIAA0040, Chmp2a, Ankrd44,
Bcat2, Tkfc, Rps6ka3, Cass4, Cxcr4, Actn4, Scarb2, Parl, Lipe, Osbp, Sec11c, Mvp, Ptch1, B4galt3, Soat1, Agfg1, Elovl5, Mospd1, Ffar2, Arpc2, Tlr8, Zfp608, Dmxl2, Gltp, Eaf1,
Nlrc4, Amot, Ablim1, Rab23, Surf4, Slc35e1, Cln3, Sim2, Dnajb5, Adam8, Celf2, Ctsc, Rad9a, Dock1, Traf3ip3, Fnip2, Emilin1, Mdh1, Exoc2, Lpin1, Fut4, Itgam, Themis2, Exoc6b, Ostf1,
Plcb2, Mpc1, Abhd14b, Parp14, Arid5b, Col4a2, Ift172, Tarm1, Ikbke, Tasl, Stard9, Tmem167, Mylk, Pik3r6, Vsir, Fbxw4, Dync2li1, Lrrc75a, Creg1, Arhgef11, Pcdha8, Tbc1d2, Tmem143, Arhgef7, Bambi,
Gmfg, Aph1b, Septin8, Adcy7, Ifi30, Nipa2, Entrep3, Rp2, Trh, Trappc9, Lmtk2, Ciao2a, Slc15a3, Cyth1, Cytip, Tcp11l1, Il6st, Mtus1, Ncln, Xdh, Sord, Csf3r, Fam20c, Prkcd, Cd44, Pex26, Map3k1,
Adora2b, Sirt2, Snx20, Oit3, Dhx8, Mfge8, Stab1, Mlkl, Abcc8, Limd2, Pigbos1, Rac2, Nub1, Slc66a3, Entpd1, Ass1, Atp11b, Ssr3, Dnajb11, Cmtm6, Gns, Tspan14, Pdia4, Lyn, Klhl5,
Pde8b, Fgd3, Cpne3, Mapk3, Mpp1, Plekha2, Sh3kbp1, Nrg2, Npc2, Gramd1b, Acbd3, Pigt, Dock4, Tmem141, Ccl2, Vps11, Pmm2, Lats2, Carns1, Mospd3, Kctd17, Ttyh3, Atp6v0a1, Lgmn, Diaph2,
Dbx2, Lrrc25, Ppm1m, Atp8b2, Pmp22, Dctn5, Srgap2, Manf, Ldlr, Pi16, Aga, Kcnab2, Ndfip1, Mtfr2, Gnai2, Mapk4, Dgat2, Creb3, Edem1, Ldlrap1, Tcn2, Amz1, Atp6v1a, Tnip1, Eif4e3,
Gapt, Tbrg1, Kdm7a, Mag, Dpagt1, Slc52a3, Fbxo33, Ebi3, Bltp3b, Mat2b, Rassf5, Sergef, Fermt3, Tpd52, Rasal3, Ptma, Zdhhc3, Arhgap31, Arhgap17, Itgb2, Adgrg7, Mgat4a, Ccdc80, Abcc1, Lhfpl1,
Sptlc2, Tm7sf3, Kansl1, Rusf1, Hexa, Bnip2, Arhgap26, Sec24d, Alox5ap, Adgrg3, Sdc2, Stk4, Batf, Stc2, Tbkbp1, Ckb, Ddhd1, Nup210, Ctso, Mindy1, Pla2r1, Otulinl, Rnasel, Jak2, Hcls1,
Cst7, Il2rg, Igsf6, Tbc1d10c, Padi4, Il16, Mansc1, Ndc1, Septin1, Coro1b, Irak4, Pgap6, Tnfsf9, Slc18a1, Ap5s1, Cfp, Plaur, Abcb7, Gpr84, Tfec, Tmem260, Plgrkt, Bet1l, B4galt5, P2rx3,
Ipcef1, Zfand4, Timp2, Ifit2, Rnf157, Fah, Thy1, Pelo, Fkbp15, Cdc42bpb, Ccrl2, Gpr180, Myl12b, Vmp1, Dram1, Ppm1f, Sltm, Uck2, Tgfb1, Grk2, Ndrg1, Cpq, Eif2ak3, Tmem156, Pgap2,
Fam135b, Plekha1, Rbfox2, Sigirr, Atf6b, Mmp19, Tspan31, Rin2, Rassf4, Zmpste24, Ccdc69, Arhgef18, Msrb1, Zfp277, Map6, Ctse, Htr2a, Gusb, Pnpla7, Apbb1ip, Pkn1, Pak1, Fxyd7, Pcyox1, Spaca9, Glud1, Isg20,
Ccdc125, Tnfsf13b, Snx12, Cttnbp2, Lyl1, Olfm1, Dop1a, Aatk, Lxn, Ccm2l, Mettl9, Marchf2, Wdr81, Pld1, Aldh3b1, Cept1, Glipr2, Ccm2, Emp3, Adgrl4, Rpia, Lbp, B4galnt4, Cfap57, C2cd2l,
Sema4a, Tlr2, Ebp, Zfp516, Arpc5, Ltbr, Cilk1, Ccdc82, Atp2a3, Klf9, Ifngr1, Spmip4, Calu, Cd300lb, Nicn1, Ptafr, Kif1c, Tnfrsf8, Rgs2, Irf8, Gba1, Pim1, Patl2, Aak1, Cd37,
Ncf4, Ift122, Nrp1, Pde7a, Grn, Ubash3b, Zdhhc9, Ivd, Atf5, Chpf2, Tmem256, Taldo1, Rhoj, Pik3r5, Chst1, Dhrs7, Clec12a, Chn2, Fgd4, Stard8, Pik3cd, Lrp5, FTL, Mip, Sar1b,
Rhou, Slc7a7, Fut8, Ctdp1, Mboat7, Syngr2, Trerf1, Cd84, Mbnl3, Azin2, Hsdl1, Cela1, Slco3a1, As3mt, Gnat2, Snap23, Pgam1, Actb, Glce, Orai1, Clcn4, Ddost, Tmx4, Zfp36l1, Cd33,
Kctd12, Elmo1, Gpr160, Nedd9, Piga, Praf2, Atp6v1b2, Zbtb8os, Dgat1, Fzd3, Cpne2, Specc1, Plekhh2, Ada, Arhgap45, Nfe2, Rab8a, Got2, Fam110c, Ubtd1, APOBEC3H, Sft2d2, Man1c1, Pon3, Fry,
Myo1f, Trabd, Hebp1, Il10ra, Pts, Copa, Il6ra, Mtmr3, Arid3a, Rps6kc1, Evl, Lst1, Akr1b1, Laptm5, Ssh3, Slc25a45, Clstn1, HLA-DOB, Myo1g, F13a1, Ptpra, Ppp1r21, Tmem229b, Fgd2, Med8,
Sgms2, Hopx, Parp10, Itsn1, Sema4b, Dhdh, Pnpla2, Pced1b, Vim, Bcl3, Cyp39a1, Lrrc61, Tfrc, Ttc7, Edn3, Snap29, Ramp1, Agpat3, Pxylp1, Ppp2r5c, Casp8, Aldh2, Ap5b1, Fmnl1, Sh2b2,
Prex1, Spg21, Vps26c, Naglu, Naga, Igf2bp2, Rspry1, Tspoap1, Fxyd5, Sgpl1, Acy1, Cast, Iqsec1, Ldah, F10, Dnajc3, Stx7, Lhpp, Stt3b, Ppip5k1, Shisa5, Ift46, Prxl2b, Ampd3, Pld3,
Galnt11, Grina, Pstpip1, Tifab, Dusp22, Igf1, Cd14, Camk2d, Tnfrsf13b, Nim1k, Rab7b, Rhog, Slc38a7, Pik3cb, Gorasp1, Prickle3, Hpgd, Emc10, Cd24a, Nhsl2, Cc2d2b, Anxa11, Tlr4, Mgat1, Lamb3,
Arl5c, Birc2, Il1r2, St6gal1, Psd4, Ctsz, Ywhab, Adipor1, Ikbip, Hsp90b1, Ndufb5, Slc35a2, Pim2, Hpse, Map1lc3b, Cisd1, Alpk1, Ing3, Msra, Man2a1, Sec31a, Erlin1, Fnbp1l, Cndp2, H6pd,
Prkag2, Elane, Slc2a3, Tcirg1, Cyba, Ganab, Svip, Arpc1b, Sirpa, Plekhh3, Rusc1, Sptssa, Rxra, Pkp3, Mpzl1, Lcp2, Matk, Sp100, Pcdha6, Hoxb4, Phf19, Nlrx1, Dnajc6, Sesn3, Plekhg3,
Flna, Idh1, Cblb, Mcemp1, Mapk1, Lipg, B2m, Glul, Sri, Lepr, Unc93b1, Csf1r, Armc8, Atrnl1, Dars2, Rbm20, Tmem268, Scmh1, Tbcel, Cd274, Cd47, Casp7, Stx2, Capg, Cap1,
Snx15, Dgka, Ubald2, Capza1, Acox1, Xtbd1, Aoah, Limk1, Rcbtb1, Rgsl1, Apobec1, Dok3, Stim2, Abca13, Pak3, Pdia6, Pknox1, Slc36a4, Rnpep, Ubl3, Pls3, Mknk1, Rab29, Mogat2, Glis3,
B3gnt8, Acad8, Zc2hc1a, Mak, Galm, Wdr7, Hnrnpll, Dmkn, Dock10, Ethe1, Rnf123, Npl, Lamtor4, Yipf1, Nagpa, Jak1, Snx10, Efr3a, Skic3, Arl11, Ankrd28, Dap, Hrh2, Samhd1, Col11a2,
Galns, Pdcd4, Ncf2, Prdx4, Jmjd8, Dock2, Ptpre, Fcgrt, Pde6d, Tyrobp, Antxr2, Pafah2, Tsc22d4, Erap1, Fam107b, Kcnk13, Ifi35, Coro1a, Rgs19, Thsd1, Ppp6r1, Hbp1, Sema4c, Fam3c, Etfrf1,
Taf13, Prtn3, Svbp, Fhip1b, Mapk7, Cd63, Clcn3, Trim14, Gnpda1, Mrpl52, Tnfaip1, Dstn, Tor3a, Usp3, Tmem185a, Cc2d1a, Atp6v0c, Niban2, Iqsec2, Trappc10, Cdk2ap2, Secisbp2l, Plekhg6, Rasgrp2, Trio,
Bmx, Sema6b, Prdx1, Stx6, M6pr, Abca7, Wdr35, Mefv, Galk2, Rinl, Rps6ka4, Nuak2, Ncoa7, Phactr2, Tapbp, Gabarapl1, Cisd3, Hsd3b7, Mppe1, Eepd1, Rnf115, Anxa5, Hnmt, Kctd20, Cebpd,
B4galt6, Zhx1, Anxa1, Tmem38b, Dnajb9, Tifa, Igfbp4, Exoc6, Efhd2, Prss57, Fmn1, Rexo2, Akna, Galnt4, Glrx, Maged1, Arl8b, Ivl, Arhgap9, Ppp3ca, Myo15b, Fmo5, Arpc3, Spi1, Atp13a2,
Dgkg, Pld4, Sdhb, Cd53, Irf5, Dnase1l1, Rab7, Tbxas1, Trim68, Tnfsf13, Mbnl2, Tigar, Ccng1, Rilpl2, Plbd2, Zfyve1, Lrig1, Sun2, Dhx58, Tmem250, Rnd1, Susd1, Lpxn, Myo7a, Camk1g,
Smpdl3a, Pitpnm1, Lynx1, Plekhf1, Renbp, Klf3, Prkcb, Mroh1, Arel1, Mtm1, Tmem50a, Vasp, Aff2, Agap2, Dok2, Tmem62, Anxa2, Tcf19, Chmp2b, Hoxb3, Csf1, Capza2, Ttc12, Acox3, Ero1b,
Ropn1l, Stk26, Ripk1, Fbxw5, Tes, Mzf1, Map2k4, Xbp1, Cstb, Dlg4, Sncaip, Dnajc10, Arhgef6, Rnf217, Plekhm1, Adam9, Mapk14, Fhl3, Tlr7, Mgst1, Msi1, Plpp5, Ccr1, Gnai3, Atg101,
Ints12, Tmed10, Tm6sf1, Gsdmd, Sorl1, Dio2, Tor1aip1, Btk, Itpripl1, Map3k3, B4galnt1, Acaa2, Mcee, Tpst1, Gas7, Stx8, Arrb2, Plac8, Adam15, Prkcz, Rgs8, Cdc42, Fads6, Nagk, Cybb,
Ubash3a, Flot2, S1pr2, Stk24, Ginm1, Rbm47, Nebl, Ucp2, Fxyd1, Os9, Gna12, Adar, Ctsa, Rab5b, Tuba1a, Myo1d, Entpd7, Cln8, Iqgap1, Ccdc32, Pgd, Becn1, Slpi, Tbc1d2b, Map3k20,
Rassf3, Tmem126a, Prr13, Itm2c, Atraid, Comt, Wipf1, Trappc11, Pecam1, App, St14, Ncstn, Ica1, Tulp4, Ap2a2, Lhfpl4, Snapc5, Atp7b, Camta2, Net1, Stard4, Fgd6, Slc35b4, Dynlt5, Abr,
Actn1, Scly, Triobp, H1f0

Down-regulated or lower (1220):
2900026A02Rik, 4833439L19Rik, Abcb10, Abce1, Abhd17b, Abl1, Abl2, Acaca, Actg1, Actl6a, Actr1b, Adamts20, Adamts3, Adcy6, Adgra2, Adgra3, Adgrg1, Adgrg2, Adgrg6, Adgrl1, Adgrl2, Adrb1, Adrm1, Adsl, Aebp2,
Aen, Afap1l1, Aff3, Agpat4, Agpat5, Agrn, Ahctf1, Ahcy, Ahdc1, Ahi1, Ak1, Ak4, Akap8, Akap8l, Akt1s1, Akt3, Aldh16a1, Aldh1a3, Alg2, Als2, Alyref, Amer1, Amfr, Anapc7, Ank3,
Ankrd27, Ankrd33b, Anp32e, Ap2b1, Apex1, Aplp1, Appbp2, Areg, Arfgef3, Arhgap23, Arhgap28, Arhgap32, Arhgap33, Arhgap35, Arhgef17, Arih2, Asb1, Asb2, Asf1a, Asph, Asxl3, Atmin, Atp10a, Atp2a2, Atp2b4,
Atp5f1a, Atp5f1b, Atp9a, Atxn2, Auts2, B3galnt2, B3galt2, B4galnt3, B4galt4, B9d1, Banf1, Basp1, Bcar3, Bcl2, Bcl2l1, Bcl2l13, Bcl7a, Bcl7c, Bend3, Bend4, Bex3, Bltp2, Bltp3a, Bmi1, Bmp1,
Bnip3l, Bod1, Brd3, Brd3os, Brd8, Brinp1, Brix1, Brpf3, Btaf1, Btbd1, Bzw1, C1qbp, C1qtnf6, C2cd5, Ca2, Ca8, Cacybp, Cad, Calml4, Camsap3, Cand1, Cand2, Cap2, Capn5, Ca3,
Casc3, Catsperz, Cavin1, Cbarp, Cbx1, Ccdc112, Ccdc137, Ccdc186, Ccdc25, Ccdc85c, Ccne2, Ccnl2, Ccnt2, Cct3, Cct5, Cct6a, Cct7, Cct8, Cd151, Cd27, Cd320, Cd34, Cd48, Cd55, Cdc14b,
Cdc23, Cdc27, Cdc37, Cdc42bpa, Cdc42ep1, Cdc6, Cdc7, Cdh2, Cdh3, Cdh9, Cdk1, Cdk16, Cdk17, Cdk2ap1, Cdk4, Cdk8, Cdkl5, Cdkn2aip, Cdkn2b, Cdr2l, Cdv3, Celf1, Celsr1, Celsr2, Cenpv,
Cep170, Cep44, Cercam, Cfap20dc, Chchd3, Chchd4, Chst11, Ciapin1, Cibar1, Cirbp, Clcn6, Cldn12, Clip2, Clnk, Cluh, Cma1, Cmtm4, Cnbp, Cnn3, Cnot6, Cnrip1, Cntnap3, Col13a1, Col1a2, Col4a1,
Cops3, Cops4, Cops7a, Coq6, Cps1, Cpsf7, Cracd, Crip1, Crip2, Crk, Cse1l, Csgalnact1, Csnk1e, Csnk2a1, Ctnnal1, Ctnnb1, Ctps1, Ctu2, Cuedc1, Cul1, Cul7, Cux1, Cxxc1, Cxxc5, Cyb5b,
Cyc1, Cyfip2, Cyp51, D630045J12Rik, Dab2ip, Dag1, Dapp1, Dazap1, Dbn1, Dcaf12, Dcaf15, Dcaf6, Dcakd, Dclk2, Ddah2, Ddb1, Ddit3, Ddit4, Ddx1, Ddx17, Ddx20, Ddx21, Ddx27, Ddx39a, Ddx4,
Ddx51, Decr1, Denr, Depp1, Dgcr8, Dhfr, Dhx33, Dimt1, Dip2c, Dipk2a, Diras2, Dis3, Dkc1, Dlg3, Dmpk, Dmtf1, Dmwd, Dnaja1, Dnajb6, Dnajc1, Dnajc2, Dnajc21, Dnajc9, Dnmt3a, Dolk,
Dot1l, Dpf2, Draxin, Dstyk, Dtl, Dtna, Dusp14, Dusp18, Dvl1, Dync2i2, Dynll2, Dysf, E2f3, Ednra, Eef1d, Eef1e1, Eef2k, Eif1ad, Eif2ak4, Eif2b3, Eif2b4, Eif2s2, EIF2S3, Eif3e, Eif3m,
Eif4g1, Eif5a, Elac2, Elf2, Emc8, Eml4, Enah, Enkd1, Eno2, Ensa, Entrep1, Hlf, Epb41, Epb41l1, Epb41l5, Epdr1, Epha3, Epha7, Epm2aip1, Epop, Erh, Erich2, Erlin2, Esam, Esrp2,
Etaa1, Etf1, Erf, Etnk1, Etnk2, Ewsr1, Exo1, Exosc2, Exosc8, Ezh2, Ezr, F2r, F2rl3, Fads1, Fam133b, Fam169a, Fam171a1, Fam174b, Fam216a, Fam32a, Fancb, Fance, Far2, Farsa, Fbl, Fbln1,
Fbxl12, Fbxl18, Fbxl19, Fbxo3, Fbxo45, Fbxw8, Fcer1a, Fem1b, Fgd1, Fgf3, Fkbp10, Fkbp3, Fkbp4, Flrt2, Flt3, Fn3krp, Fnbp4, Fnta, Focad, Fpgs, Frem2, Frmd8, Frzb, Fto, Ftsj3,
Fubp1, Fubp3, Fuz, Fxr2, Fzd4, Fzd5, Garem2, Gas2l1, Gas2l3, Gas6, Gask1b, Gata2, Gch1, Gcn1, Gcnt4, Get4, Gfer, Gfpt1, Gimap1, Gins2, Gja1, Glis2, Glo1, Glp1r, Glrx3,
Glt8d1, Gmnn, Gmpr, Gmps, Gna14, Gnai1, Gnb1l, Gnl3, Golm1, Gp1ba, Gp1bb, Gpc1, Gpr12, Gpr161, Grhpr, Grik5, Grk3, Grwd1, Gse1, Gsn, Gspt1, Gstt1, Gtf2e2, Gtf2i, Gtf3c4,
Gtpbp6, Guf1, Gulp1, H1f10, Hax1, Hccs, Hdac2, Hdgf, Hdgfl2, Hdlbp, Heatr3, Hectd2, Hells, Hes1, Hes6, Hic2, Hid1, Higd1a, Hinfp, Hjurp, Hlx, Hmces, Hmga2, Hmgb1, Hmgb3,
Hmgn1, Hmgn3, Hnrnpc, Hnrnpd, Hnrnpdl, Hnrnph1, Hnrnpk, Hnrnpl, Hook2, Hoxa5, Hpn, Hs3st5, Hs6st1, Hspa12b, Hspa14, Hspa4, Hspa4l, Hspa9, Hspd1, Hspe1, Htr1b, Htra3, Hycc1, Iars2, Idh3b,
Iffo1, Ifrd2, Ift81, Igf2r, Igfbp7, Il12rb2, Il2rb, Il31ra, Ilf2, Ilf3, Impact, Impdh2, Inka1, Inpp4b, Inpp5b, Inppl1, Ints7, Ints8, Intu, Ipo11, Ipo4, Ipo9, Iqgap2, Iqsec3, Irak1,
Irs2, Isy1, Isyna1, Itga8, Itk, Itm2a, Itpkc, Itprip, Jade1, Jade3, Jag2, Jam3, Jmjd6, Kank2, Kansl1l, Kansl3, Kat7, Kcnk10, Kcnk2, Kcnk5, Kctd15, Kctd3, Kdm1a, Kdm3a, Kdm4b,
Khdrbs3, KIAA0930, Kif13a, Kif21a, Kif26b, Kif5b, Kif7, Kifbp, Kit, Klc3, Klhl22, Klhl30, Kpna3, Kras, Kti12, Ktn1, Lag3, Lama5, Lamc1, Lamtor3, Large2, Larp1b, Larp7, Las1l, Lemd2,
Lgals9, Lif, Lig1, Lig3, Lpar1, Lpar2, Lrfn1, Lrp1, Lrrfip2, Lss, Ltbp1, Ltbp3, Lvrn, Lyar, Lypd6, Lypd6b, Lztfl1, Lzts2, Maco1, Macrod2, Macroh2a2, Mad2l1, Mad2l2, Magee1, Bap1,
Magohb, Maml3, Map3k7, Map7, Mapk1ip1l, Mapk8ip1, Mapk8ip3, Mark3, Mars1, Mast2, Mast4, Mat2a, Maz, Mbd3, Mboat2, Mbtd1, Mcm10, Mcm2, Mcm7, Mdfic, Mdm4, Mecp2, Med1, Med9, Meis2,
Mettl16, Mex3a, Mex3c, Mex3d, Mfng, Mgat5, Mgmt, Miip, Mios, Mlec, Mlf2, Mllt1, Mllt3, Mogs, Mospd2, Mov10, Mpg, Mrgbp, Mrpl49, Mrps23, Mrps26, Mrps5, Ms4a2, Msh2, Msh6,
Msi2, Mta2, Mtap, Mtcl1, Mtcl2, Mtf2, Mtfr1, Mthfd1, Mthfd2, Mtor, Muc2, Myb, Mybbp1a, Mybpc1, Mycbp, Myo16, Myo18b, Myo1c, Myo1e, Myorg, Nab2, Nacc1, Nalf1, Nap1l1, Nap1l4, Nasp,
Nat10, Nbea, Ncbp1, Ncbp3, Nck2, Ncs1, Nde1, Ndrg2, Nefh, Nfix, Nfkb2, Nfx1, Ngly1, Nhlrc2, Nhsl1, Nifk, Ninl, Nktr, Nle1, Nlgn2, Nlrc3, Nmd3, Nmnat2, Nmt2, Nob1,
Noc4l, Nol10, Nol11, Nol4l, Nop10, Nop56, Nop58, Nopchap1, Notch3, Npepl1, Nphp1, Npm1, Nrgn, Nsd2, Nsmce4a, Nt5c3b, Nt5dc1, Nt5dc3, Ntn4, Nuak1, Nudt5, Nup107, Nup153, Nup205, Nup37,
Nup43, Nup85, Nup88, Nvl, Nwd1, Nxf1, Nynrin, Olfm3, Opa3, Orc1, Orc2, Orc6, Ormdl3, Otub2, Otud4, Oxct1, P2ry1, Pabpc4, Pabpn1, Padi2, Padi3, Paip2, Pak4, Pakap, Pank1,
Pard3, Parn, Parp2, Pask, Patz1, Pbx2, Pcbd1, Pcbp1, Pcdh9, Pcgf2, Pcnp, Pcnx1, Pcyt2, Pde12, Pde4d, Pdgfb, Pdxp, Pebp1, Per2, Perp, Pex5, Pex6, Pfkl, Pgam5, Pglyrp2,
Pgrmc1, Pgrmc2, Phb2, Phc1, Phf10, Phf13, Phf14, Phlda3, Phldb1, Phlpp1, Phtf1, Phtf2, Pi4ka, Pidd1, Pik3c2b, Pik3r1, Pim3, Pip4k2a, Pip5k1a, Pip5k1b, Pitrm1, Pja2, Pkn2, Pkp2, Pla2g6,
Pla2g7, Plcb3, Plcg1, Plek, Plekha5, Plekhg5, Plekhm3, Plod1, Plpbp, Plxdc2, Plxna1, Pmpcb, Pnn, Pnpla8, Pogk, Pogz, Pola2, Pold1, Poldip2, Rpa2, Polr1b, Polr1c, Polr2c, Polr2e, Polr2m, Polr3h,
Ppa1, Ppa2, Ppan, Ppid, Ppif, Ppm1e, Ppp1r12b, Ppp1r13b, Ppp1r14b, Ppp1r14c, Ppp1r15a, Ppp1r7, Ppp4r1, Ppp4r4, Pprc1, Prelid2, Prickle1, Prkaca, Prkca, Prmt1, Prmt7, Prpf19, Prph, Prune1, Prxl2a,
Psat1, Psd3, Psip1, Psmc5, Psmd2, Psmd7, Ptcd3, Ptgds, Ptger3, Ptgis, Ptgr3, Ptp4a3, Ptpn11, Ptprcap, Ptprk, Puf60, Pus7, Pwp2, Tns1, Qtrt2, R3hcc1, Rab37, Rab3ip, Rab40b, Rabep1,
Rabgap1, Rabgap1l, Rabl6, Rad51ap1, Rad54l2, Rae1, Rai14, Ramp3, Rangrf, Rasa3, Rassf8, Rbbp4, Rbbp7, Rbbp8, Rbm10, Rbm15b, Rbm28, Rbm38, Rbm39, Rbpms, Rbpms2, Rcn1, Rcc1, Rcc1l, Rcc2,
Rcor2, Recql4, Repin1, Rerg, Rfc5, Rfx3, Rgs12, Rhobtb3, Rhot1, Rlf, Rmnd5a, Rnase12, Rnaseh2b, Rnf141, Rnf144a, Rnf145, Rnf150, Rnf2, Rnf8, Rnps1, Rprd1b, Rprm, Rps6ka2, Rps6kb2, Rraga,
Rrp12, Rrp15, Rrp8, Rrp9, Rsad2, Rsl1d1, Rsl24d1, Rspo3, Rttn, Rundc3b, Runx2, Ruvbl1, Ruvbl2, S100pbp, Sack1e, Sall2, Samd14, Samd4b, Sart3, Satb1, Scaf1, Scaf8, Scara3, Scn1b, Sdad1,
Sdhaf1, Sec14l2, Senp3, Senp6, Sepsecs, Serpinb10, Serpine2, Serpinf1, Setd1a, Setd7, Sfmbt2, Sgcb, Sgsm2, Sh3bgrl2, Sh3glb1, Sh3pxd2a, Shank3, Shfl, Shisa7, Shmt1, Sin3b, Sinhcaf, Six5, Skp2, Slain1,
Slc12a2, Slc16a1, Slc16a10, Slc1a4, Slc22a17, Slc22a3, Slc25a23, Slc25a51, Slc29a1, Slc30a2, Slc30a4, Slc30a9, Slc35f2, Slc39a10, Slc41a2, Slc45a3, Slc5a3, Slc7a1, Slc7a6, Slc7a6os, Slc7a8, Slc9a9, Smad1, Smad5, Smarca5,
Smarcc1, Smarcd1, Smc3, Smc5, Smg5, Smim10l2a, Smoc1, Smoc2, Smo, Smpd4, Smurf2, Snrnp40, Snrpa1, Snrpg, Snu13, Snx24, Soat2, Socs6, Sod2, Sorbs3, Sox12, Sox13, Sox5, Spag9, Sparc,
Spata18, Spata6, Spats2, Specc1l, Speg, Spin4, Spink4, Spire1, Spns2, Sppl3, Spred1, Spry1, Spry2, Src, Srm, Srprb, Srsf3, Srsf6, Srsf7, Ss18, Ssrp1, Ssx2ip, St13, St3gal1, Stard7,
Stat5a, Stip1, Stk39, Stk40, Stmn1, Stoml2, Ston2, Strn4, Stx1a, Sub1, Suds3, Supv3l1, Surf2, Swi5, Syce2, Syde2, Syngr1, Syt5, Taf1d, Tal1, Tanc1, Tardbp, Tars3, Tbc1d12, Tbc1d22b,
Tbc1d9b, Tbl3, Tbrg4, Tcerg1, Tcf3, Tchp, Tdg, Tdrd3, Tef, Tet1, Tfap2c, Tgif2, Tgm2, Thbd, Thoc3, Thop1, Thrap3, Thsd7a, Thumpd1, Tie1, Timcc, Timm29, Timm50, Timm9, Tinf2,
Tjp1, Tle3, Tlnrd1, Tmem131, Tmem138, Tmem176a, Tmem215, Tmem276, Tmem39b, Tmem63b, Tmem9, Tnfrsf25, Tnik, Tnni1, Tnpo2, Tom1l1, Tomm70a, Topbp1, Tor1aip2, Tpd52l1, Tpd52l2, Tpi1, Traf4, Trhr, Trib2,
Trim24, Trim28, Trim35, Trmt10a, Tro, Trp53i11, Tsc1, Tsc22d1, Tshz1, Tshz2, Tsn, Tsnax, Tspan13, Tsr2, Ttc28, Ttc3, Ttc4, Ttc8, Ttll12, Ttll4, Ttyh2, Tuba1b, Tubb6, Tusc3, Twist1,
Twnk, Twsg1, Txnl1, Tyms, Tyro3, Tysnd1, U2af1, Uba2, Ube2e2, Ube2m, Ube2z, Ube3c, Ubl4a, Ubn1, Ubqln4, Ubr7, Ubtf, Ubxn1, Uhrf1, Unc119b, Unc5a, Upk1b, Urb1, Usp1, Usp10,
Usp11, Usp19, Usp39, Usp40, Usp42, Usp48, Usp6nl, Uspl1, Ust, Vangl2, Vars1, Wars1, Wdfy1, Wdr13, Wdr36, Wdr43, Wdr46, Wdr6, Wdr70, Wdr75, Wdr77, Wdr82, Wipi1, Wipi2, Wwtr1,
Xpo4, Xpot, YAE1, Yars1, Ybx1, Ybx3, Yrdc, Yy1, Zbtb16, Zbtb35, Zbtb47, Zc3h14, Zc3h7b, Zdhhc23, Zfand5, Zfp1, Zfp2, Zfp219, Zfp24, Zfp36l2, Zfp385b, Zfp422, Zfp512b, Zfp521, Zfp579,
Zfp664, Zfp687, Zfp703, Zfp704, Zfp711, Zfp740, Zfp827, Zfpm1, Zfta, Zmym3, Zmym4, Zmynd11, Zmynd19, ZNF180, Znrd2, Zranb2, Zrsr2
